Organism: Mus musculus
Source: Enrichr library SysMyo Muscle Gene Sets
Set type: genes differentially expressed in disease samples or models against controls
Resource: http://sys-myo.rhcloud.com/

Down-regulated or lower (136):
2810002D19Rik, 4833420G17Rik, Abcb10, Adi1, Aif1, Alas2, Angptl3, Anxa13, Aplnr, Arhgef19, AW112010, Basp1, Casp4, Casq2, Ccdc69, Ccl12, Ccl7, Ccng1, Cd248, Cd48, Cd55, Cdh11, Cdk1, Cfp, Cilp,
Clec4a2, Clec4a3, Cmpk2, Col15a1, Col1a1, Col1a2, Col3a1, Col5a2, Col6a1, Col6a2, Col6a3, Col8a1, Colec11, Ctsc, Cxcl9, Cyth4, Dcakd, Decr2, Dpt, Dubr, E330017L17Rik, Efhd1, Ethe1, Fam81a, Fblim1,
Fbn1, Fcrl2, Fitm1, Folr2, Fstl1, Gas1, Gbp2, Gbp3, Ggcx, Gimap4, Glrx, H2-Aa, H2-DMb1, Higd1b, Ifi27l2a, Ifi44, Ifit1, Il15, Isg20, Islr, Itga1, Itga6, Itgb1bp2, Itgb6, Kctd12b,
Klhl30, Klhl32, Krt222, Lars2, Lgals1, Lgr6, Lst1, Lxn, Lypd8l, Marcks, Meox1, Mest, Mfap4, Mfap5, Mgl2, Ndn, Ndrg4, Ndufa12, Ndufs8, Ndufv3, Nedd1, Nrep, Nrn1, Nudt19, Nudt6,
Oasl2, Ogn, Pcolce, Pdk4, Pgap2, Phf11d, Pilra, Pkia, Pla2g5, Plaat1, Pola1, Postn, Prdx2, Ptgr1, Pxdn, Ret, Rflnb, Rom1, Samd9l, Scn4b, Sh2d4a, Slc36a2, Slfn8, Tbc1d4, Tcim,
Tecr, Thy1, Lcp1, Tpm4, Trim30a, Trim30d, Trim34a, Trpc3, Tspan2, Ube2l6, Ucp3

Set: MGS926 Murine age7wk heart MT KO doxycycline treated v WT GSE23598
Study: GSE23598
